# GNAO1

Organism: Homo sapiens
Source: CM4AI KOLF21J CRISPRi Gene Perturbation Atlas, Harmonizome

Up-regulated genes (229):
ABCG8, ABRA, ABTB3, ACE, ADAT3, ADGRA3, AGAP2, AGL, ALG3, APLN, ASCL2, ATP2B3, BEND3, BNC1, BPIFC, BSX, BTNL3, C11orf16, C12orf57, C17orf78, C1orf116, C22orf31, C5orf46, C8orf74, CA2,
CARD18, CASQ1, CBLIF, CBX6, CCNF, CGB2, CH25H, CHCT1, CHP1, CIMAP1B, CKMT2, CLEC2A, CLEC6A, CLUL1, CLYBL, CNDP2, CNOT2, COX8C, CPA2, CPSF4L, CRPPA, CSMD3, CST11, CXCL14, CXCR5,
DDX4, DDX52, DENND5B, DGCR6, DHH, DISP2, DMGDH, DMRTB1, DNAJC22, DNAJC27, DND1, DOC2A, E2F8, ECE1, ELOVL3, ENTPD3, ETFB, EVI2A, EZHIP, F2, FAM163A, FBLL1, FBLN2, FBLN7, FBXW2,
FGF23, FLOT2, FMO3, FRRS1, GABRA5, GAGE10, GBP6, GFRA3, GLB1L, GLUD1, GNG4, GPR22, GPR83, GRIN1, GTPBP4, H4C15, HHIPL2, HMGB4, HPS4, HSD17B13, HSPB1, HTR1B, IGSF23, IL17REL, IL2RA,
ITGAM, ITGBL1, JUN, KIF12, KLF15, KLHL33, KLK11, KLK15, LAG3, LGALS1, LMTK1, LORICRIN, LOXHD1, LPA, LRCH1, LRRIQ3, LTB, MALT1, MAP3K3, METAP2, MILR1, MMP12, MMP3, MPZL2, MRC1,
MS4A1, MSH5, MTTP, MYH8, MYL3, MYO1G, NBPF20, NEURL3, NLGN1, NOMO1, NOX1, NPIPA7, NPIPB7, NPIPB9, NT5E, NUTM2A, NXPE1, OR1B1, OR2AJ1, OR56B2, P2RX1, P2RY12, P2RY13, P2RY8, PALMD,
PBOV1, PCDHA3, PDE1B, PGA5, PGBDF, PLB1, PLEK2, PLET1, PLXDC2, PPP2R2C, PRDM6, PRSS21, PSG7, PTK2, PTK6, PTP4A1, PTPN22, PTPN7, QRFP, RAB44, RAD9B, RBM25, RELB, RHBDL1, RPL26,
RPS26, RPS27, RSPH10B, RUBCNL, SAMD11, SCNN1B, SH2D1B, SIM2, SIRPD, SIRPG, SIX3, SLC16A5, SLC16A8, SLC25A21, SLC26A1, SLC37A2, SLC6A15, SLC6A17, SMPD3, SOST, SOX30, SSBP1, ST6GALNAC2, ST6GALNAC3, STAB1,
SULT6B1, TAS2R60, TBX10, TBX15, TCEAL8, TEX48, TFEB, TMEM132D, TMEM31, TMEM52B, TMPRSS4, TNN, TPPP2, TPPP3, TREH, TRIM60, TRPV6, TXNL1, UCN, UNC93A, USP26, VSIG1, VWF, WDR64, WFDC6,
ZBTB34, ZNF230, ZNF492, ZPBP
